Organism: Homo sapiens
Source: Harmonizome dataset Tahoe Therapeutics Tahoe 100M Perturbation Atlas
Set type: drug perturbation
Association: gene-drug perturbation associations by differential expression of gene following drug perturbation
Measurement: gene expression by RNA-seq

Increased expression (100):
ITGA2, HMGA1, PLEC, DTNA, GRB10, VEGFA, TRIO, TJP1, PCBP2, EXT1, POTEF, MSN, RPS18, MACC1, SMAD3, HSP90B1, PGBD5, PPP1R15A, MCL1, HIVEP2, HDAC9, SAMD4A, MYO5B, SLC2A1, RPL3,
NR3C1, STAT1, ABTB2, SQSTM1, ZFP36L1, EIF4G2, DCBLD2, EGR1, EFNA5, DSPP, PPARD, ABL2, SIPA1L1, MAP3K9, VGLL3, DST, MACF1, NAV2, NR3C2, GLS2, ZSWIM6, ICAM1, FNDC3B, ARIH1, NEDD4L,
SH3RF1, EZR, ANO6, RUNX1, DUSP10, EIF4G1, ADAR, SLTM, BHLHE40, PTK2, DAPP1, SIK3, ASAP1, EEF2, EIF5, HOMER1, RASAL2, IGF2BP2, MX1, TNFAIP3, SLC2A3, PPARG, C3orf52, TPM3, ETS1,
F2RL1, ETV6, SPTBN1, NR1D2, SPSB1, LAMC2, NFKB1, NHS, SOX9, SPTAN1, JARID2, TIPARP, SON, DUSP6, AFDN, HYOU1, LYST, AKAP13, FHIP1A, INTS6, LAMB3, DBN1, AGO2, HMGN2, LOC102724023

Decreased expression (100):
HSP90AA1 GAPDH UBC TMSB10 PTMA ACTG1 TPT1 RPS27A LIMCH1 S100A6 HSPA5 TM4SF1 RPL23 FTL TOP2A AHNAK HSP90AB1 RPS3 WSB1 RPL34 EPCAM NUCKS1 RPS8 LPP NDRG1
RPL35A RPLP2 HMGB2 RPL37A ARL6IP1 RPLP1 NPEPPS S100A10 SLC38A1 RPL9 ATP1B1 HSPB1 ERO1A RPS23 RPS25 RPS24 RPL8 TMSB4X RHOA ALCAM VIM CD2AP IFI27 CENPF GOLGA4
ASPH MRPS6 TMEM263 RPS29 ENO1 KDM3A RPL19 ELF3 CCNI RAB1A RPS13 RPL31 RPS19 RPL30 RPL37 OGA RPS10 CALU RPS12 TFG RPL32 RACK1 RPLP0 RPS6 RPL15
HLA-B KRT7 BASP1 PKM RPS16 RPS5 AP3B1 FUT8 MDK RPS21 RPL36 FBXO32 LY6E MARCHF6 RPL26 CTSD AKAP9 MXD1 GNAS H3-3B PEG10 SLC5A3 NPC2 RPL28 RPS15

Set: NG25_NCI-H2347
NG25 perturbation in NCI-H2347 cell line (Tahoe Therapeutics)
